ZNF24
Homo sapiens, CM4AI KOLF21J CRISPRi Gene Perturbation Atlas, Harmonizome

Up-regulated genes (239):
ELSPBP1, PLVAP, EXTL3, TMPRSS15, ADGRF5, EVI2A, APLNR, CFAP97D1, NUDT12, GPX8, NAA25, C11orf86, CCDC38, FOLR1, HNRNPUL1, LRRFIP1, VEGFD, RAD18, PLEKHG7, KLHL1, FGFBP1, FSD2, RTN4RL1, SOX14, LSM11,
CD300LF, HTR3E, KCND3, RFX1, DNPEP, B3GNT3, SCRT1, GLP2R, MCHR1, RBBP5, PRR29, OTX1, CD96, PANX1, C17orf113, PNMA5, SEMA6C, MAPK8IP2, SPDYE9, NFILZ, CD34, PECAM1, GLG1, SLFN12L, CAPS,
CFAP44, TRIM73, PFKL, CD68, NUPR1, BMP8A, ZNF703, LENEP, RHPN1, LRIT3, DCAF8, RGS7, CELF6, KCNN1, INA, DNAAF6, MSMP, MEGF10, SEPTIN14, C1QL2, ARSF, CTAGE1, SDHA, RCAN2, COMP,
PDLIM1, SLC6A1, FPR2, TMCO2, CIMIP2C, ACTL7A, DUSP29, ERICH3, NELL2, KLF2, GDF9, SAMD5, CIMAP1D, AMER3, MAP3K19, FHIT, HSPB7, PCNX2, LDLR, NKX2-6, CCR3, FOXA2, SLC35B1, PNLDC1, PYHIN1,
MAGEA9B, PSG3, COL28A1, UBA7, CSNK2A3, POSTN, CPLANE2, GJB1, PIP, SF3B2, ST8SIA4, ZNF575, RGS8, AWAT2, OCM, OR2A25, SYT15, ADAMTS6, ANGPTL8, LRP5, ETV7, NMB, MUC12, TMEM72, SLC28A1,
GABRE, SHISA8, LGALS2, C17orf107, KIAA1755, PAPSS1, HJURP, NTN5, NWD2, SSR1, NOG, CLDN22, MYH15, PRCD, RSPH4A, SPAM1, NPHS2, TLE6, CMTR2, CDH22, LY6G6C, HCRTR2, ASB17, SLC7A13, SHC4,
SLC22A8, NDP, GPR179, MT3, F3, CD274, CLEC14A, GNGT2, HEATR9, BRIP1, MMP21, N4BP3, FXYD3, ANGPT4, SCLT1, CREB1, KCNA7, RIMOC1, SPNS2, KLHL31, RAG1, PRND, KCNA2, LNPEP, CBX8,
TRAPPC11, CLRN1, OR4D2, EXTL1, HSPB9, TECRL, PEX26, OR2AT4, ZNF366, SLC6A13, VMO1, CLEC5A, PAX7, TCEA3, C1orf232, TMEM40, DEFB4A, OR52A5, NALF2, ARHGEF38, FAM153A, MS4A4E, VRK3, SLC22A1, C2orf72,
KCNK15, OIT3, FCRLA, PPP1R2C, SLITRK1, CYFIP1, CAT, MPIG6B, LOC124906892, LY86, SERPINA12, REP15, LRRC46, RAPGEF6, C8orf74, P2RY6, SAMD9, TM6SF1, TMPRSS7, UPK3A, MST1, EXD1, DRC1, SLC9A8, CITED1,
TRABD2A, IFT140, KCNT1, AMIGO2, ASTE1, NIM1K, ABCA6, HGF, SASH3, NR2F2, MB, ATF2, OR10A6, ZNF560
